Organism: Rattus norvegicus
Source: Enrichr library TG GATES 2020
Set type: genes differentially expressed in rat or human cells and tissues after a compound
Resource: https://toxico.nibiohn.go.jp/english/

Genes (508):
Tfcp2l1, Il6r, Pprc1, Rgl1, Wsb1, Shld2, Lox, Ly75, Slc4a4, Smarca2, LOC102549726, Cavin3, N4bp2l1, Hook3, Spon2, Cxxc1, Cmtm6, Btbd3, Ptprf, Avil, Qtman, Kiaa0040, Apoa4, Cndp1, Plk2,
Klhl15, Tom1l2, LOC100909928, Sltm, Nlk, Homer1, Eif4ebp3, Scn1b, Cry1, Fasn, Rbm39, Mok, Ablim3, Onecut2, Atosa, Smad7, Dipk2a, Mab21l3, Dut, Hdac2, Eps8l2, Vsig10, Tiparp, Gramd4, Mtap,
Aen, Adam8, Neu2, Cgn, Hspa4l, Alas2, Slc27a5, Zbed3, S100a4, Ppp1r14a, Cdk14, Ssx2ip, Zwint, Zfp933, Mbtd1, Crebzf, Gsta3, Zdhhc23, Cited2, Hyal3, Sulf2, Pltp, Casp8ap2, Btg2, Thyn1,
Rab30, Il1r1, Cul2, Adgre1, Ipmk, Prelid2, RT1-CE5, Lrig3, Fcna, R3hdm2, Zfp90, Adck5, Gpcpd1, Rab11fip5, Igfals, Stard5, Ctdspl, Tyms, Slc22a8, Rgs5, Slc34a2, Phldb2, Spin2b, Bkgd, Adamtsl4,
Mgmt, Ppcs, Ggct, Zfp207, Extl1, Pkdcc, Rnf11l2, Epb41, Reck, Pla2g4a, Glcci1, Tfdp2, Slc28a2, Pla1a, Vps13b, Chd6, Igfbp2, Nhej1, Cldn25, Ces1d, Slc22a25, Slc25a23, Arl4a, Kank1, Slc44a4,
Abhd5, Eml4, Cyp2u1, Trib1, Baiap2l1, Wwox, Ttc13, Efna5, Gadd45g, Plxna2, Itga6, Aqp9, Myc, Scly, Afp, Fabp4, Klhl21, Phlda2, Acer2, Zfp420, Fyb1, Nfil3, Map3k20, Lancl1, Zbtb21,
Tet2, Riox1, Fmo1, Asap2, Epn2, Ctps2, Grtp1, Sox4, Sostdc1, Ddx60, Lgals3bp, Arhgef26, Igll2, Nrg1, Tob2, Pdcd4, Exph5, LOC501038, Zfp354a, Pln, Atxn7l1, Osgin1, Slc2a5, Gpam, Kctd9,
Gpr137b, Cd44, Slc13a4, Zfp958l1, Dpy19l1, Rad51b, Stx2, Slc30a10, Stac3, Ccdc86, Ipo11, Epha2, Rbm26, Veph1, Mybl2, LOC102552343, Nr0b2, Hamp, Fbxo33, Trmt61a, Lgsn, Nectin3, Fkbp5, Arb2a, Rps27l,
Abhd6, Jag1, Lgals1, LOC102555644, Axl, Mt2, Tusc3, Trim36, Acly, Ttc8, Immp2l, Ddit4, Ech1, Spsb1, Olr59, Cadps2, Lmo7, Tsc22d1, Retreg1, Shmt2, LOC100912031, Osbpl3, Rapgef5, Psmb10, Abhd4,
Pla2g12a, Lrp3, Mcur1, Me1, Ephx2, Zfp518a, Col1a1, Ephx1, Pde4b, Plaat3, Id1, Nrip1, Lama5, Igg-2a, Psma7, Nedd9, Ppp2r1b, Nr1d1, Rsrp1, Cd99l2, S1pr2, Slco1a6, Zscan26, Cmya5, Plekha8,
Traf3ip2, Rapgef4, Cdc42ep3, Anapc2, Itga5, Lims2, Skil, Slc39a10, Fhit, Dock6, Phlda3, Tirap, Smc6, Crat, Znrf2, Fbxw7, Erp44, Cyp3a9, C1qa, Rcan2, Mdm2, Dglucy, Nmrk1, Foxa2, Adarb1,
Rnf144a, Gab1, Usp46, Cyria, Synpo, Pde6d, Aldh5a1, Gdf15, Crppa, Lrrc8d, Snrnp48, Csrp1, Ugt2b34l1, Ddc, Rsad2, Prkcb, Gpsm2, Nxt2, Herpud1, Clec2d2l2, Acbd6, Dtx4, Ugt2b1, Cdkn1a, Ston2,
Itgb5, Gldc, Pnisr, Bmf, Prcd, Nob1, Zfp385b, GM20498, Hacl1, Meis2, Cyp39a1, Hspa4, Ier5, Fgl2, Hes1, Lyst, Clec4f, Enox2, Ifgga2l1, Pklr, RPS4L, Tle1, Foxh1, Casp6, Isg15,
Cdkn1c, Arhgap24, ZFP750, Cyp27a1, Ntng1, Paqr9, Hbb-b1, Cnot6l, Mpzl2, Tgfa, Col8a1, Golt1a, Jmjd1c, Pals2, Ap1s2, Tstd3, Pcdh18, Zfp68, Nrcam, Ehbp1, Fmo5, Hhex, S100pbp, Pdgfc, Tppp,
Slc25a48, Il1b, Spring1, Usp54, Srxn1, Pcp4l1, Maf1, Ppp1r9b, Lpin1, Thrsp, Gpatch4, Poglut3, Gata4, Arsk, Vxn, Il6st, Tbx3, Ier2, Jun, Otub2, Nox4, Rt1-ec2, Stk24, Nr3c1, NAIP3,
Slc10a2, Zfp688, Ppif, Crybg2, Helz2, Slc38a9, Alox15, Gria3, Elovl5, Phtf1, Dab1, Acsl3, Icam1, Decr1, Per2, Dpy19l4, Brwd3, Cpt1a, Acyp2, Enc1, Atrnl1, Klf10, Nat8, Inhba, Herc3,
Nmnat3, Ammecr1l, Dpm1, Nol8, Pdgfrb, Steap3, Slc25a21, Rnf125, Mfsd2a, Klf13, Mmgt2, Jam3, Cfd, Inhbc, Cmss1, Esr1, Zmym6, Mybl1, Ttc28, Cdc42ep4, Ankrd37, Hycc2, Gucy1b2, Micu3, Gucy1b1,
Cry2, Dusp5, Klf3, Ccng2, Ripk2, S1pr1, Grem2, Adgrv1, Hectd1, Trmt10b, Arl6, Proser2, Rtp3, Tjp3, Nr1i3, Nrep, Adipor2, Pim3, Hsdl2, Snx14, Shisa3, Clybl, Pelo, Srsf1, Ccdc66,
Zeb2, Ca3, Nectin2, Fgf21, Gpr68, Duoxa1, Pxmp4, C1qc, Csf1r, Rsbn1, Pf4, Tsc22d3, Aldh1a1, Crem, Npas2, Rgs16, Fabp5, Rasgef1b, Cyp8b1, Scd, Nr1d2, Pias3, Siglecf, Prkcz, Caprin2,
Abcb1a, Elapor1, Gls, Mgll, Ccng1, Mtmr7, Klf4, Tbl1xr1, Vgll4, Sdc4, Tmem17, Dact1, Zfhx3, Pabpc1l2a, Tubb6, Slc46a1, Acaca, Sugct, Atrx, Irf2bp2, Klf15, LOC102555377, Ccdc6, Atp6v1d, Tmem164,
Ltbp4, Cish, Manea, Slc16a1, Cep70, Pm20d2, Eci1, Cyp4a1

Gene set: 14d CSP
